Silenced gene: TAGLN
Species: Homo sapiens
Database: CM4AI KOLF21J CRISPRi Gene Perturbation Atlas, Harmonizome

Up-regulated genes (223):
A1CF ABCB11 ACADS ACTL8 AGTR1 ALDH3A1 AMIGO1 ANGPTL8 ANO6 ARB2A ARHGAP40 ART1 ASB10 ASB11 ASB9 BARX2 BHLHA9 BNIPL BOD1L2 BOLA2 BRD1 C19orf67 C6orf52 C6orf89 C7orf33
CAMKMT CAPS CCDC88C CD160 CD28 CELA2A CENPC CERKL CFAP107 CFAP73 CFI CHI3L2 CHRDL2 CHRNA10 CIMAP1B CLDN2 CLEC12B CLEC5A CNTN6 CPLX3 CPLX4 CRISPLD1 CST7 CXCL2 CYB561A3
CYP4F12 DBX2 DCUN1D5 DIO2 DIO3 DIP2C DOCK10 DOK2 DRC1 DSG4 EDN2 EFCAB3 ELOA2 ENO3 ENTHD1 EPB41L2 EPN1 ERAP2 EVI2A FAM131C FAM9C FAT2 FGF18 FKBP8 FMOD
FOXR1 FSCN2 GABRE GATA2 GH2 GHSR GJA3 GJB2 GOLGA6A GPBAR1 GPR50 GPR85 GYG1 HAS1 HBA1 HPGDS IGFL2 IL12A IL17C IL5 IMPG2 IZUMO4 KCNA6 KCNE2 KCNK13
KIAA0232 KL KLK2 KRTAP4-1 KY LIX1 LOC102724877 LOC107986837 LRRC32 LRRC63 LRRC7 LRRC72 LSM14B MAGEB2 MBOAT1 MEFV MILR1 MISP MMP12 MORN4 MOSPD1 MTNR1B MYH1 NAA80 NCF1
NCKAP1L NELL1 NHLRC4 NIBAN1 NID2 NOL11 NR4A3 NRGN NRSN1 NTSR2 NUP42 NUTM2A NUTM2D NXPE2 OLIG2 OOSP1 OR10A3 OR2J2 OR52A5 OR52N2 OR6J1 P2RX2 PGM5 PLAUR PLEK2
PLET1 PLVAP PNPLA1 POF1B POU3F2 PRDM12 PRH1 PRICKLE4 PRM1 PRR18 PRR35 PRR5L PSENEN PSG8 PTGFR RAB7B RABIF RALY REC114 RELB REN S100A11 SCEL SENP3 SERPINA11
SH2D1B SHISA8 SIAH3 SLC17A8 SLC1A7 SLC22A10 SLC22A13 SLC22A9 SLC24A3 SLC25A1 SLC25A2 SLC25A5 SMIM22 SMIM31 SPANXC SPATA31F1 SPINT3 SRL SRRM1 SSTR5 STAP2 STEAP4 STX19 SYT5 TAF6L
TARM1 TBX18 TDRD9 TEX13C THEMIS TIGIT TJAP1 TLR8 TRPM5 TSSK4 TTR TUBB1 TXNDC2 UBE2U UNC5D ZC2HC1C ZFP57 ZIC4 ZNF541 ZNF558 ZNF644 ZNF764 ZNF804A
